Gene list: Clofarabine_HepG2/C3A
Species: Homo sapiens
Database: Harmonizome dataset Tahoe Therapeutics Tahoe 100M Perturbation Atlas
Description: Clofarabine perturbation in HepG2/C3A cell line (Tahoe Therapeutics)
Set type: drug perturbation
Association: gene-drug perturbation associations by differential expression of gene following drug perturbation
Measurement: gene expression by RNA-seq

Increased expression (100):
SERPINA1, ERRFI1, GBE1, LRRTM4, HIVEP2, MACF1, KIAA1217, PLOD2, TIMP1, DTNA, BHLHE40, INSIG2, ASPH, FNIP1, RTN4, MYH9, TNS1, ENO1, NDRG1, SLC2A3, RALGAPA2, FHIP1A, PLIN2, NCKAP1, BIRC3,
ABCA5, AKAP12, MYO1B, NGLY1, KDM3A, PTK2, WAC, UACA, VEGFA, DCBLD2, ALPK2, BNIP3, ESYT2, PDE4D, EXT1, SLC41A2, ARHGAP21, NPTN, YEATS2, AFDN, IGF2BP2, IRF2BP2, PICALM, ZNF292, SBF2,
DSPP, POTEF, DSCAM, HSPA8, CAMTA1, ARHGEF12, HELZ, SVIL, A1CF, ANO6, WDFY2, KIF21A, USP47, MXI1, FERMT2, SLC2A1, PPP2R2A, CRLS1, SLK, KDM4C, EGLN1, IGFBP1, ABCD3, VIM, PPP1CB,
NIPBL, TASOR2, EIF4B, SETD5, TMEM263, RNF149, HLF, PIAS2, ZNF148, KDM1A, YAP1, NEDD4L, KYNU, AXIN2, RLF, CORO1C, TMED9, ECPAS, PPP1R13B, MARCHF3, MAP3K1, BAZ2B, DYNC1H1, QKI, MALT1

Decreased expression (100):
IGF2 APOB FN1 EHBP1 MAML2 SLC38A2 EML4 FBF1 AHSG HSP90B1 RBM39 TMEM123 GPC3 RERE FARP1 TRIM26 TM4SF1 CP RPS6 PTCHD4 A2M APOE HSPA5 PEG10 TF
RASGRF2 HSP90AA1 DLC1 GMDS PTPRM NPAS2 RRBP1 NKD1 GCC2 RPS8 CNKSR3 MBNL2 ITPR2 RPL37A RAPGEF5 SLC38A1 UBE2D2 ZFHX3 LYZ ATP1B1 GK ARL6IP1 IGF1R OSBPL10 AK1
FRMD5 STAU1 MAGI2 PLCB1 SOX5 C3 PDIA3 GPC6 MT2A FMNL2 CPE IER3 SCN9A APOA1 SCD TFPI PABPC1 UBASH3B DHRS3 PEG3 HNRNPU TPT1 SYN3 GNB1 MATN3
COBLL1 RPS19 ZFAND3 HSPD1 RPS27A PTPRG RACK1 SELENOP GNAS ACSL3 PDGFB SRGAP1 CALR NHSL1 TBC1D8 ITCH EEF2 PTTG1IP ARHGAP18 SCN1A ABTB3 LCOR NCOA7 ADIPOR2 MBNL3
